Organism: Homo sapiens
Source: Enrichr library LINCS L1000 Chem Pert
Set type: genes differentially expressed after treatment with a drug or compound
Resource: https://clue.io/

Up-regulated or higher (41):
- ABI2 (abl interactor 2)
- ADH5 (alcohol dehydrogenase 5 (class III), chi polypeptide)
- ALOX5AP (arachidonate 5-lipoxygenase activating protein)
- ANXA2P1 (annexin A2 pseudogene 1)
- APBA1 (amyloid beta precursor protein binding family A member 1)
- APOE (apolipoprotein E)
- ARIH1 (ariadne RBR E3 ubiquitin protein ligase 1)
- ASRGL1 (asparaginase and isoaspartyl peptidase 1)
- BMP10 (bone morphogenetic protein 10)
- BMP3 (bone morphogenetic protein 3)
- C1orf35 (chromosome 1 open reading frame 35)
- C2CD5 (C2 calcium dependent domain containing 5)
- CCL25 (C-C motif chemokine ligand 25)
- CEP76 (centrosomal protein 76)
- CFAP68 (cilia and flagella associated protein 68)
- CFH (complement factor H)
- DRD2 (dopamine receptor D2)
- DYNC2LI1 (dynein cytoplasmic 2 light intermediate chain 1)
- EPOR (erythropoietin receptor)
- EPS8 (EGFR pathway substrate 8, signaling adaptor)
- GJD2 (gap junction protein delta 2)
- GNAI2 (G protein subunit alpha i2)
- GYS1 (glycogen synthase 1)
- HUNK (hormonally up-regulated Neu-associated kinase)
- HUS1 (HUS1 checkpoint clamp component)
- IDUA (alpha-L-iduronidase)
- MAIP1 (matrix AAA peptidase interacting protein 1)
- MARS1 (methionyl-tRNA synthetase 1)
- NPBWR2 (neuropeptides B and W receptor 2)
- NRF1 (nuclear respiratory factor 1)
- PMP22 (peripheral myelin protein 22)
- PMPCA (peptidase, mitochondrial processing subunit alpha)
- PWP1 (PWP1 homolog, endonuclein)
- REEP4 (receptor accessory protein 4)
- RRP8 (ribosomal RNA processing 8)
- SLC27A3 (solute carrier family 27 member 3)
- SNCA (synuclein alpha)
- STX1A (syntaxin 1A)
- ZNF821 (zinc finger protein 821)
- ZNF83 (zinc finger protein 83)
- ZNF862 (zinc finger protein 862)

Down-regulated or lower (24):
- AMZ2 (archaelysin family metallopeptidase 2)
- CCND3 (cyclin D3)
- CDK2 (cyclin dependent kinase 2)
- FGA (fibrinogen alpha chain)
- ATG3 (autophagy related 3)
- TOMM70 (translocase of outer mitochondrial membrane 70)
- NOTCH1 (notch receptor 1)
- CA12 (carbonic anhydrase 12)
- C6orf62 (chromosome 6 open reading frame 62)
- CBFA2T2 (CBFA2/RUNX1 partner transcriptional co-repressor 2)
- EDRF1 (erythroid differentiation regulatory factor 1)
- DNAJC9 (DnaJ heat shock protein family (Hsp40) member C9)
- ARHGAP28 (Rho GTPase activating protein 28)
- NFX1 (nuclear transcription factor, X-box binding 1)
- AMT (aminomethyltransferase)
- DSG2 (desmoglein 2)
- BATF (basic leucine zipper ATF-like transcription factor)
- EP400 (E1A binding protein p400)
- NAXD (NAD(P)HX dehydratase)
- GHR (growth hormone receptor)
- CLPX (caseinolytic mitochondrial matrix peptidase chaperone subunit X)
- BRAP (BRCA1 associated protein)
- CD68 (CD68 molecule)
- GMNN (geminin DNA replication inhibitor)

Set: CPC006 HT29 24H-purmorphamine-44.4
